# GSE248858 4 V 3 TCPOBOP MOUSE

Organism: Mus musculus
Source: Enrichr library RummaGEO DrugPerturbations 2025
Set type: genes differentially expressed after treatment with a drug or compound
Resource: https://rummageo.com/

Up-regulated or higher (509):
A1bg, Abcc3, Abcc4, Abcd1, Abcd2, Abhd2, Abhd8, Acaa2, Acbd6, Ace, Ackr2, Ackr5, Aco1, Actn4, Adam12, Adamts1, Adamts9, Adgrg2, ADH1C, Adipor1, Adk, Adss1, Afap1l1, Agl, Agtpbp1,
Agxt, Ahr, Akip1, Aldh4a1, Alkbh5, Amigo2, Ammecr1l, Angptl2, Ankfy1, Antxr1, Anxa6, Ap2b1, Aph1a, App, Aqp11, Arap2, Por, Arhgap31, Arhgef7, Arpin, As3mt, Asb18, Ascc1, Aspm, Atg3,
Atp1a1, Atp1b1, Atp5f1a, Atp5f1b, Atp5f1c, Atp6v1a, Atp7b, Atxn10, Bace2, Bahd1, Bckdhb, Bgn, Bmp10, Bnip3, C1qtnf1, C3ar1, Cab39, Cab39l, Ca3, Caskin2, Cbr1, Ccn4, Ccnd1, Cd151, Cd47,
Cdh5, Cdk1, Cdkn2c, Cds2, Cebpa, Cemip2, Cenpb, Cenpf, Cep70, Cfap52, Cfap97, Chaf1b, Chst14, Chst2, Chst7, Chsy1, Clec14a, Clec1a, Clec4g, Clpb, Cnmd, Cnn3, Cnot12, Col12a1, Col14a1,
Col4a1, Colec11, Cops5, Copz2, Cox17, Cpped1, Cpt2, Cpxm1, Crebl2, Crtap, Csnk1e, Csnk1g3, Csrp3, Ctnnd1, Ctsb, Ctsd, Cux2, Cwc15, Cyb5a, Cyfip2, Cyp39a1, Dapk2, Dcbld1, Dclk3, Dctpp1,
Dgat2, Dgcr2, Dgkd, Dhrs7, Dipk2b, Dll1, Dll4, Dmgdh, Dnajc30, Dnase1l3, Dntt, Dnttip2, Dock1, Dock8, Dse, Dusp16, Dym, Dyrk1a, Ech1, Echdc1, Eci1, Ecscr, Ect2, Efcab14, Efnb2,
Ehd3, EIF2S3, Elf1, Elovl1, Endod1, Eng, Epm2a, Esyt3, Exosc8, Fam107b, Fam110c, Fam120a, Fam171a1, Fam53b, Fancf, Fbln2, Fbln5, Fbxl5, Fbxo34, Fdx1, Fem1b, Fig4, Fkbp9, Fmnl2, Fmo1,
Fmo2, Fndc5, Fzr1, Gabarapl2, Gabrd, Gadd45b, Galk2, Galnt10, Galnt15, Gamt, Rgs16, Gdf15, Gfm1, Ghitm, Gla, Glod4, Gna12, Gna14, Gnai1, Gng7, Gpd1l, Gpr180, Gpx7, Greb1l, Grpel1,
Gsto1, Gstt1, Gucy1a1, Gypc, Gzf1, Hacd1, Hao2, Heph, Hmgcl, Hmgn5, Hpd, Hrk, Icam2, Idh2, Ifngr1, Igfbp3, Igfbp7, Il34, Ilf2, Iqgap2, Islr, Itgb5, Bri3, Jam2, Jcad,
Josd1, Katna1, Kdelr3, Kdg4, Kdr, Khdrbs3, Kif11, Kif16b, Klhl1, Klhl25, Klhl33, Lama4, Lamc1, Lamp5, Lamtor1, Larp1b, Ldlrap1, Lect2, Leprot, Lepr, Lpcat2, Lratd1, Lratd2, Lrba, Lrrc14b,
Lrrc24, Lsm10, Ly96, Maco1, Macroh2a2, Maff, Man2b2, Maob, Map2k3, Marcksl1, Mdh1, Mdh2, Mecom, Mest, Mettl18, Mki67, Mmp24, Mms22l, Morc3, Mrc1, Mrpl11, Mthfd1, Mxi1, Myadm, Mycl,
Myct1, Myo18a, Naa35, Nadk, Natd1, Ncapg2, Ncaph, Nceh1, Ndufa6, Nebl, Nedd4, Neo1, Nfe2l3, Nherf1, Nipal1, Nipal3, Nmt2, Nnt, Notch2, Nr3c1, Nrg1, Nrg4, Nt5e, Ntn4, Nucb1,
Nudt19, Nup205, Nup50, Odc1, Oit3, Or51f1, Or9a4, Osbpl2, Otc, P2rx4, Pah, Papss2, Pard3, Parp1, Pcca, Pcdh11x, Pcdhgc3, Pcdhgc4, Pcna, Pcyt1b, Pdk2, Pdlim5, Pdxdc1, Pdzk1, Pea15a,
Peak1, Pecam1, Pepd, Pgap2, Pigf, Pgk1, Phlpp1, Pigh, Pik3cb, Pik3cg, Pitpnc1, Pitrm1, Pkp1, Pla2g12a, Pla2g7, Plekhf1, Podn, Pop4, Ppic, Ppt1, Prdm14, Prdx1, Prdx5, Prep, Prf1,
Prpf8, Cap1, Psmb7, Psmc6, Psmf1, Ptch2, Ptdss1, Ptgfrn, Ptgr3, Ptp4a1, Ptpn9, Ptpra, Pvrig, Pygb, Pygl, Qtman, Rab31, Rab43, Rab5c, Rapgef1, Rarb, Rasa1, Rbp1, Rcn2, Reep1,
Rfk, Rhbdd2, Rin3, Rnf39, Rpa1, Rps6ka4, Rrm2, Rtn3, Rtn4, Rundc3b, Sack1d, Sar1b, Sardh, Sbk1, Cd36, Sdha, Sdhb, Serinc3, Serpina6, Sesn3, Setbp1, Setd2, Setd4, Sfxn2, Sgpl1,
Sh3bp5, Sh3yl1, Shisa5, Skp1, Slc10a1, Slc13a2, Slc15a4, Slc16a12, Slc16a7, Slc22a4, Slc23a2, Slc25a11, Slc25a5, Slc40a1, Slc45a4, Slc9a9, Smarca2, Smc4, Smpd2, Smpd3, Snap29, Snx12, Sod1, Sod3, Sord,
Sparc, Sptan1, Sptbn1, Sptbn2, Sqor, Src, St3gal2, St3gal5, St6gal1, St6galnac2, St6galnac3, Stbd1, Stim1, Stim2, Suclg1, Sult1a1, Supt4a, Susd2, Sybu, Syngr2, Sytl5, Tbcd, Tc2n, Tcaf1, Tcn2,
Tefm, Tenm3, Tfcp2l1, Tff1, Tfpi, Tgfbr2, Tgm2, Tie1, Timm8a1, Timp3, Tinagl1, Tlnrd1, Tmem115, Tmem129, Tmem140, Tmem184b, Tmem185a, Tmem204, Tmem53, Tmprss4, Tmtc2, Tnfaip8l3, Tnfrsf11b, Tnfrsf1a, Tns3,
Tollip, Tor4a, Trim24, Trim37, Ttc27, Ttc36, Ttc38, Ttc39b, Tut4, Ube2a, Ube3c, Ubqln2, Ugp2, Umps, Upp2, Uqcrc1, Uqcrc2, Uqcrfs1, Utrn, Vldlr, Vps26b, Blm, Wasf2, Wee1, Wif1,
Wls, Xrcc6, Yif1a, Ywhaq, Zc2hc1a, Zdhhc5, Zfp106, Zfyve9, Zyg11b

Down-regulated or lower (1112):
Tnip2, Hdac3, Map2k7, Casd1, Lyrm2, Medag, Adap2, Stx16, Slx4, Snx11, Ryr3, Pidd1, Uimc1, Wdr4, Vstm5, Ppard, Lrg1, Myh7b, Pask, Kcnb1, Tcf25, Cfap96, En2, Lmbr1l, Mink1,
Donson, Tulp3, Mdm2, Capn8, Itgb1bp2, Slc25a38, Rasgrp2, Zswim4, Pla2g3, Urb1, Tram2, Shfl, Snapin, Odad1, Shank1, Ablim2, Igfbp5, Ciz1, Trmt10a, Trmt1, Nup42, Rcc2, Fus, Qrfp, Mpi,
Aoc2, Nudt7, Gnat1, Mark2, Phf12, Nlrc5, Or4k5, Nab2, Kat6b, Cntrob, Slc22a7, Ric8b, Tulp1, Asns, Pcsk7, Slc27a3, Ripk1, Ypel1, Nsmf, Cdh15, Ccdc62, Itga10, Nmb, Zfp746, Nfil3,
Secisbp2, Dhrs11, Chac1, Yars1, Cenpw, Celf1, Kat5, Plekhb1, Mlxipl, Pdilt, Ik, Hectd2, Hip1r, Emsy, Smg5, Chst10, Nrbp2, Or51f2, ZNF23, Tead3, Zdhhc1, Or4p4, Armh4, Slc26a11, Rtn4rl1,
Gnal, Twnk, Zfp692, Sema4g, Rhbdl3, Frs3, Snrpa1, Plppr2, Mettl17, Shisa7, N4bp3, Cspp1, Lrwd1, Asap3, RABL2B, Pdpn, Nisch, Krt19, Lmo4, Dnmt3b, Med24, Acin1, Polr1e, Scaf4, Sack1f,
Eif4g3, Hdgfl2, Prkrip1, Rpl5, Fabp3, Usp26, Pyroxd1, Mapk11, Or51g1, Xrcc3, Recql5, Cep131, Tenm1, Map7d1, Atxn2l, Mtfr2, Ampd2, Opn3, Sec31b, Hmcn2, Vwa3b, Ccdc125, Rbp7, Lgals8, Serpina7,
Rdh13, Bms1, Simc1, Carmil2, Tnfrsf4, Mob3c, Unk, Als2cl, Ell, Polb, Mtnr1a, Arhgef1, Spaca6, Muc6, Zfp609, Mroh6, Ssbp1, Pick1, Or51e2, Sycp2l, Crtc2, Kcnip2, Lingo2, Ric8a, Cyp2u1,
Dnah17, Mpp4, Chrnb2, Ctxnd1, Strip1, ZNF839, Fryl, Ddhd1, Kif5a, Kcnb2, Nup155, REN, Wdr54, Clec16a, Ttc4, Csrnp2, Rad54l2, Eogt, Mycn, Peds1, Slc16a11, Gprasp1, Kdm4a, ZNF623, Epb41,
Scgb3a1, Carmil1, Dcp1a, Lrrtm4, Ulk3, Orc2, Eral1, Itga5, Srsf6, Atg16l2, Zfhx2, Tmem200a, XNDC1N, Zrsr2, Sap25, Neil1, Cfap157, Ttll4, Noxa1, Cars2, Isg20l2, Actl10, Muc2, Egfr, Gmeb2,
Jade2, Pan2, Map3k12, Fhip2b, Nuak2, Gpr75, Hdac4, Zfp523, Sgsm2, Vsig2, Apex2, Inpp4a, Zc3h13, Zfp598, Dcaf15, Ang, Prickle4, Leng8, Synrg, Wdr41, Cbs, Arsa, Lins1, Cspg5, Rad9a,
Dcx, Grik5, Znrf1, Vegfd, Ttc39c, Jakmip2, Gdf9, Snap25, Parp2, Hnrnpr, Etfbkmt, Pomk, Rhbdl1, Lztr1, Pyroxd2, Dnaaf8, Cep85, Rexo1, Tars1, Il1r1, Taf15, Tab1, Lyrm1, Slc35a4, Stox2,
Gabbr1, Plin4, Stk38, C8a, Rnf44, Dph7, Dhx30, Stk25, Crtc1, Trpt1, Castor2, Oga, Luc7l2, Rbm28, Fndc7, Zfp513, Hnrnpm, Art5, Ccl19, Zfat, Tbc1d10c, Nova1, Clcn6, Nxf1, Tnk2,
Cnksr3, Stx1b, Xkr6, Adgra3, Egfl8, Zc3h18, Fancg, Commd4, Endov, Trim6, Qtrt2, Trmu, Rcor2, Zcwpw1, Kif14, Taf1, Atf4, Fgfr4, Zfp428, Fnbp4, Zfp346, Tgs1, Uba5, Crip3, Fndc4,
Ankrd6, Rskr, Acsm5, Jtb, Abca2, Ilf2, Fignl2, Or10c1, Cfap100, Prpf4, Tada2a, Wipi1, E4f1, Arnt, Supt5, Gga3, Frey1, Pde6h, Prpf38b, Atat1, Brf1, Ss18l1, Or4q3, Helz, Ankrd52,
Mep1b, Dennd3, Isyna1, Man2c1, Manba, Shank2, Atp4a, Dot1l, Foxred1, Mamdc4, Bmp8a, Raver1, Zbtb7b, Fmn2, Gigyf1, Slc12a9, Parp3, Rab36, Eml3, Drc2, Mfsd2b, Lipe, Nrip2, Kdm6b, Rab2b,
Foxk2, Inafm1, Col7a1, Map3k19, Wfikkn1, Trim3, Whamm, Klhdc8b, Rbpms, Polr2a, Naa40, Zfp512, Oplah, Ano9, Itga7, Traf7, Dock6, Hcn1, Tmod2, Ndst2, Ptger1, Pogz, Mapkbp1, Raph1, Cldn14,
Prr14, Pllp, Rgl3, Pax8, Rps18, Gripap1, Ctcfl, Mthfd2, Arid1a, Lsm7, Ldb1, Mief1, Smarcd3, Tmem87a, Fgfr1, MORC2, Mlst8, Terf2, Ccar2, Chrd, Slc22a13, Zbtb21, Dzank1, Scnn1a, Aacs,
Pnldc1, Fpgs, Palld, Commd7, B4galt1, Dna2, ZNF566, Setd1b, Tspan33, Rgp1, Tfr2, Phf8, Pola2, Ptpn22, Acsf2, Pabpn1, Gpx6, Top3b, ZNF384, Nudt22, Stap2, Pnpla7, Wt1, Enpp6, Slc12a3,
Gmnn, Fbxo22, Prpf3, Lama5, Klhl31, Lzts2, Ranbp10, Sugp2, Cntrl, Cabyr, Adrb3, Sema4f, Zfp329, Aars2, Ddx46, Prss55, Mllt10, Pou6f1, Prph, Cdca7, Mitf, Rps6kb2, Whr1, Gse1, Slc35d1,
Hsf4, Hdac10, Map4k2, Fam228a, Moxd1, Itih3, Katnb1, Pnpla6, Zfp410, Cpa6, Cox18, Slc25a45, Srrt, Xiap, Adamts10, Dpp9, Zkscan7, Klhl12, Zbtb40, Ocel1, Eps8l2, Tcf7l1, Spen, Tlk2, Shc1,
Mif4gd, Alas2, Cpne1, Catsperb, Ripply1, Pglyrp2, Bricd5, Trim11, Pde6a, Garnl3, Ap1g2, Slc12a5, Mtf2, Gprc5d, Rcc1, Pms1, Bcl9, Slc16a6, Rfx7, Zmynd8, Tmem161b, Unc45a, Rnf111, Popdc3, Plcb3,
Tcf7l2, Camta1, Galt, Haao, Foxp4, Mical3, Mdp1, Plxnb1, Gale, B4galt5, Sntg1, Cenpt, Smpd4, Zfp507, Ergic2, Cep97, Ccn6, Iffo1, Saa4, Dexi, Arhgef19, Adgrv1, Ring1, Agrn, Nfkbiz,
Asic3, Hnrnph3, Cdk9, Brd4, DEFB136, Adh4, Pkdrej, Gcgr, Tnnc1, Garin5a, Parp4, Chka, Lmo3, Med15, Trip4, Ctc1, Cdip1, Ihh, Stpg2, Agpat2, Dcun1d2, Ublcp1, Baz2a, Alkbh2, Dffb,
Micall1, Zswim8, Serpina12, Far2, Got1l1, Tmem63a, CIST1, Gabrr2, Slc35e3, L3mbtl4, Ddx19b, Nox4, Mapt, C6, Zfp112, Ccdc183, Slc39a2, Dus1l, Cuedc1, Hnrnph1, Rspo1, Mphosph6, Dnhd1, Naa16, Cd101,
Shtn1, Robo3, Slc25a22, Wdr62, Rnase12, Proser1, Slc17a2, Usp42, Tubgcp6, Zbtb46, Mast1, Prkcg, Cxxc1, Cluh, Dlg4, Adpgk, Msi1, Smarcd1, Ccdc134, Nsd3, Ints7, Ncoa5, Lyzl6, L3mbtl3, Cyp7b1,
Pkhd1l1, Timm9, Tspyl2, Ripor1, Hsd3b7, Tbce, Mapk15, Mecr, Naa80, Mroh1, Cd2bp2, Slc23a3, Cxcr2, Hoxd11, Fer1l5, Tada1, Slco1c1, Fbxl18, Col13a1, Nfasc, Zc3h3, Ccdc187, Qrsl1, Tnfrsf17, Rassf2,
Tmem81, Thbs3, Slc25a43, Slc30a2, Timeless, Mybl2, Ppfia1, Lrig1, Ctxn1, Abraxas1, Atn1, Thrap3, Fbrsl1, Odad3, Oxsr1, Bmal1, Reep2, Slc25a19, Mpnd, Mypop, Ifitm5, Becn1, Rsad1, Fras1, Setd1a,
Fuz, Trip10, Rtn4ip1, Rmnd5b, Socs3, Accs, Pcsk4, Vsig10l, Nufip1, Me3, Sdr9c7, Dvl3, Fam161b, Krt7, Brpf1, Rad52, Stk16, Flywch1, Map7, Kcnc3, Rad1, Vps16, Tut1, Mrgbp, Usp33,
Tmem19, Stx4a, Plin5, Sgsm3, Ccdc51, Slc12a7, Pym1, Gjb5, Cdc42bpb, Sfxn5, SPATA31F1, Tfdp1, Fibp, Dcc, Snap91, Haus5, Ubash3a, Fastk, Hypk, Psd, Jak3, Trim41, Clk2, Mprip, Pwp2,
Rfc2, Ccdc157, Sec24c, Prickle3, Col5a3, Bicra, R3hdm4, Mrpl4, Farp1, Mms19, Cdh24, Mthfr, Rasgrp4, Clasrp, Scara5, Camsap3, Trmt13, Thpo, Tjap1, Tmem150a, Zfp263, Cnih2, Ddx27, Fap, Dguok,
Bcl9l, Gpatch8, Pgs1, Polrmt, Gprasp2, Kcp, Eaf2, Araf, Nlrc3, Muc16, Capn11, Srpk1, Fbxl12, Mtif2, Kdm3b, Spdya, Ap1ar, Ighmbp2, Ddc, Qsox1, LOC728392, Ager, Gpr137, Il23a, Gigyf2,
Mroh7, Hes6, Snrnp70, Hars2, Tmem268, Zfp653, Inpp5j, Ttc6, Myrf, Npff, Sdad1, Scaf1, Ddb2, Ccdc60, Serpina9, Trim39, Nhej1, Fgf11, Ehmt1, Rpl34, Pde4c, Kdm1a, Syngap1, Tle4, Ttpal,
Paxbp1, Szt2, Usp11, Grm5, Srcin1, Zfp740, Fbxw5, Hnrnpl, Tmc4, Kyat1, Kctd15, Npr2, Stat2, Pik3r1, Lcn8, Slc17a3, Grip2, Tmod4, Prodh2, Rtel1, Josd2, Crb2, Sgcg, Zfp473, Tle2,
B3gat3, Tincr, Dennd4b, Ddi2, Arap1, Gcn1, Ankef1, Prkab1, Khsrp, Cpe, Med12, Catip, Nuggc, Usp7, C8b, Atp11a, Nom1, Cfap251, Gys1, Ttbk2, Wdr97, Tardbp, Bmp1, Prr22, Srrm4,
Tomm34, Efcab8, Mtus1, Zfp696, Zbtb7c, Nrg3, Zfp1, Neb, Aifm3, Lgals4, Saxo4, Nelfa, Gabra2, Capn15, Ddx11, Sltm, Fdxr, Rgl2, Bap1, Pcyt2, Mier3, Ncoa6, Prpf40b, Cpsf4, Pnkp,
Arid3b, Pi4k2a, Srms, Nat10, Mief2, Cdk16, Tbc1d25, Tmem130, Mettl6, Cic, Gdi1, Tgfbr3l, Slc46a3, Srrm1, Prex1, Slc22a3, Proser3, Nrf1, Ankrd10, Rfx1, Efr3b, Avpr1a, Fam193b, Tex51, Airim,
Ubp1, Slc30a10, Col27a1, Hnf1b, Sars2, Ddx42, Trim46, Pigo, Cimap1b, Slc6a16, Nlgn2, Rab11fip4, Ewsr1, Dmrta2, Atp1a3, Cops7b, Ccnl2, Dnajb5, Eid3, Npepl1, Letmd1, Hyal1, Sost, Mbd6, Zfp445,
Leo1, Zc3h7a, Cd40, Srek1, Patl2, Blcap, Ccar1, Msln, Lrrc45, Dennd6b, Gtf3c2, Nsun4, Pnn, Styk1, Kri1, Dpy19l3, Dus3l, Cenatac, Sf3a2, ZNF777, Cars1, Dstyk, Snapc4, Cela1, Gadd45g,
Tars2, Clvs1, Akap1, Aasdh, Tedc2, Hps5, Tsacc, Pim1, Ercc6, Ppp2r1b, Senp2, Arl2, Zscan22, Camkv, Kctd5, Dvl2, Ebf1, Sox13, Sirt7, Gxylt2, Col9a3, Susd4, Zmym3, Elovl3, Hmg20a,
Drgx, Rnase4, Cux1, Kmt2b, Tshz2, Hc, Ccdc137, Sf1, Nbeal2, Ripor3, Kat2a, Snapc1, Clic5, Thra, Acvr2b, Adat1, Fbxl22, Nlrp12, Abi2, Nlrp6, Scgb1a1, Fam222a, Rbbp5, Mef2d, Megf11,
Slc13a5, Ccdc30, Gnat2, Kdm2a, Slc38a3, Fbrs, Nbl1, Psma4, Tpgs2, Srsf11, Tinf2, Pclaf, Ccdc25, Prdm9, Kmt5c, Slc66a2, Tmc5, Eno3, Wdr83, Ltv1, Rtp3, Senp1, Ppox, Ndor1, Arfgap1,
Kcnab1, Ckm, Pfn4, Sh2d5, Napg, Foxj3, Tbx5, Usp29, Extl1, Slx9, Cherp, Tcea2, Cplx1, Pnpla1, Stk4, Baz2b, Cgn, Or2d2, Mrps17, Ptpn3, Ccdc9, Helz2, Cdk11b, C1qtnf12, Chkb,
Tafazzin, Phf21a, Phka1, Trhde, Dtx3, Rnaseh1, Slc7a6os, Ppip5k1, Necab3, Comt, Camta2, Mast4, Fnbp1, Sharpin, Ccnt1, Recql4, Morn4, Fam25a, Abca7, Arfip2, Rbm3, Chd8, Ap4m1, Lvrn, Ift88,
Nsun7, Tnpo2, Zfp691, Pfas, Atp8b1, Mars1, Rrp1b, Cpsf7, Sfswap, Lag3, Xpo6, Ovgp1, Matcap1, Trp53i13, Rai14, Ccdc154, Cbx4, Vps33b, Rusc2, Csf3r, Lhfpl4, Tfpt, Irak1bp1, Gmeb1, Lama3,
Gtpbp4, Flt3l, Tubgcp3, Stac3, Hdac6, U2af1, Nprl3, Utp14a, Palm, Nkiras1, Sbno2, Yju2b

Study: GSE248858
